Gene set: Ribosome Important Translational Circadian GSE56924 1
Species: Homo sapiens
Database: Enrichr library RNAseq Automatic GEO Signatures Human
Study: GSE56924
Set type: genes differentially expressed between conditions of a GEO RNA-seq study

Up-regulated or higher (250):
ABR, AC009237.8, ACER2, ACTA2, ACY1, ADAM19, ADAM23, AF011889.5, AMPD2, ANKRD13A, ANOS1, ANTXR2, AP005901.1, AP3S1, APP, ARL14, ARPC1B, ASCC3, ATOX1, ATP10D, ATP6V0D1, BAK1, BECN1, BLCAP, BLOC1S2,
BLTP2, BTBD10, BTG2, C3AR1, C6orf120, CACNA2D4, CALB2, CAMK2N1, CASP4, CCDC148, CCDC71L, CCNB1IP1, CCND2, CD40, CD68, CDKN1A, CELSR3, CHRNA9, CHST11, CHST2, CLTB, CNTN1, COL17A1, COL22A1, COL4A2,
COL6A1, COL6A2, CSMD2, CSMD3, CYBRD1, DCBLD2, DGKA, DGKI, DNASE1L1, DORIP1, DPYSL4, DRAM1, DSE, DUSP11, DUSP3, ECM1, EDA2R, EDNRA, EFNB1, EGFLAM, EI24, ENTPD7, EPG5, ERCC1, EXTL3,
FAS, FBXO22, FDXR, FEZ1, FKBP10, FKBP14, FLG, FLII, FLNC, FLYWCH1, FN1, FRMD4A, FURIN, GDAP1, GDE1, GLTP, GNPDA1, GPX1, GRAMD1B, GRAMD2B, GREB1, GRN, GSS, GTF3A, HECTD3,
HLA-E, HMOX2, HTT, IFI27L2, IGF2BP3, IL13RA2, INKA2, INSYN2B, IPO13, ITGA2, ITGA5, ITGAX, KCNMA1, KCNQ3, KIAA1549L, KIF1A, KRT15, LAMA1, LAMB1, LAMB3, LAMC1, LGALS1, LIMD2, LIMK1, LPXN,
LRATD1, LYPLA2, MAGEB2, MAOA, MAPK11, MAST4, MCC, MDM2, MEAK7, MGAT5B, MINK1, MVP, MYH13, MYH16, MYO5B, NBEAP1, NDUFA10, NECTIN4, NEFL, NENF, NEU1, NIPAL4, NOS1, NRBP1, NRP1,
NTNG1, NTPCR, ODAPH, OLAH, OLFM1, OLIG2, OTOGL, PALD1, PARD6G, PARVB, PCNX2, PDCD1LG2, PDE1C, PHC2, PIK3CD, PLCXD2, PLEK2, PLEKHM1, PNPLA6, PPP2R1A, PRKAB2, PRKCE, PRMT6, PROCR, PSTPIP2,
PTGFR, PTPN22, RALB, RCBTB1, RETSAT, RGS10, RHBDF2, RIGI, RPL23AP7, RPL23AP82, RPS27L, RRM2B, S100A16, SEC61A2, SEMA5A, SERPINA1, SESN1, SESN2, SEZ6L2, SFXN3, SH2D5, SHC1, SLAMF7, SLC31A2, SLC35D2,
SLC6A17, SLFN5, SMIM29, SMIM3, SMOX, SMPD1, SP110, SPANXA1, SPANXA2, SPIRE1, SPOCD1, SPOCK1, SRPX, SRPX2, STX12, SUGCT, SYP, SYTL2, TAP1, TBC1D23, TENM4, TIAM1, TIGAR, TIMMDC1, TLN2,
TM7SF3, TMBIM1, TMEM154, TMEM229B, TNC, TNFAIP1, TNFRSF10B, TNFSF8, TPRG1L, TRIAP1, TRIML2, UROD, VARS1, VEPH1, VGF, WASF3, WDR45, WIPI1, WSB2, XDH, XRCC4, XYLT1, ZMAT3, ZNFX1, ZSWIM8

Down-regulated or lower (250):
CBX3, RMND5A, HRCT1, LMNB1, TBC1D12, PLEKHA3, ELAVL2, PCLO, TMEM123, CUL4B, SHOC1, EIF4E2, SORL1, HACD3, MBNL1, ARL6IP6, MOB1A, PLCE1, SLC1A3, ZBTB5, THAP5, PTMA, AC093838.4, YWHAZ, NUP58,
MAP4K3, PIGK, MRAS, KRAS, SEPTIN11, BMPR1A, SLC1A4, YWHAQ, UBTF, ADD3, TMSB15A, EMP2, CLPX, FEM1B, HIPK1, PATJ, G3BP2, TCAF1, SAMD8, NCS1, EDIL3, TIAM2, ADIPOR2, TBL1X, MGAT4A,
MYO3A, MRS2, RAB8A, ANP32A, RAD21, UBXN2A, STYX, APLP2, TNS3, CD2AP, SLC39A9, H1-1, H4C1, CETN3, TSEN15, SDC2, DNAJB14, ELAVL1, FAXC, SPECC1L, H4C9, CASP8AP2, PHGDH, FKBP5, ZDHHC13,
USP37, SORT1, ABCB10, FNTB, MCM6, PMP22, SWAP70, SYNE2, FKBP9, MAP2, ZRANB1, AC013461.1, LRP12, TWSG1, RPF2, STRN, CASD1, PRKD3, NSD2, PPIG, SAE1, TMEM255A, HMGN1, SP3, MAP3K2,
TRAM2, JPT2, SPOPL, GPX8, KCTD9, RASA1, EIF2AK2, CEP192, NR1D2, ECPAS, GOLT1B, PALLD, GABPA, RNF115, SLC26A2, PLAC8, SUMO2, DDAH1, CPOX, RP11-382A20.3, VEZF1, EFEMP1, FNBP1L, JDP2, GMPR,
PRELID3B, STMN1, CDKN1B, RTN3, RNF168, USP6NL, LMNB2, NDRG1, SYT2, AKT3, OGFRL1, NMU, ARPIN, SPIN4, USP13, ZNF451, NEK7, FRG1DP, DENND5A, SKIC3, SLC2A4RG, NUCKS1, MDFIC, PIM1, MEX3C,
GPD2, ARPC5, CBX1, DHFR, STAU1, RYBP, UGT8, FUBP1, ZDHHC20, ARL5B, TGM1, MRPS10, CAPZA1, DAAM2, ANKRD27, SRSF4, FAM107B, PSIP1, CARHSP1, PHF3, CREBZF, SMC2, CPSF2, LRP6, RIMOC1,
H3C1, BAZ1B, TBL1XR1, BLMH, RNASEH2B, ASXL1, H2AZ2, RBM17, NAA38, PSAT1, FAM217B, DCUN1D4, PNN, MIS12, INAVA, POLR2K, LUC7L3, LRRCC1, TNNT2, KCTD20, SAMD1, RBM15, MCM3AP, FSTL1, KLF11,
CDKN2C, SF3B1, MTSS2, AJUBA, RBBP4, NFYB, RDX, MTMR9, NFIB, CCDC144NL, ADSS2, EIF2AK1, CYB561A3, SMAP1, ZNF281, MCM3, ARID2, G3BP1, TIA1, TLCD4, ANP32E, HIRIP3, SMIM13, HNRNPR, RAVER2,
PRKDC, ECI1, RASSF2, STK38, IFNGR1, KXD1, PPIL1, ZNF33A, CCDC117, SCRN1, HMGN2, WDR76, TUB, RDH11, RAB15, SPTBN1, PIAS1, EHHADH, DNM2, TK1, NIN, KLHL23, KANK2, TRIM6, KIF1C
